Tolcapone_NCI-H596
Homo sapiens, Harmonizome dataset Tahoe Therapeutics Tahoe 100M Perturbation Atlas

Tolcapone perturbation in NCI-H596 cell line (Tahoe Therapeutics)

Set type: drug perturbation
Association: gene-drug perturbation associations by differential expression of gene following drug perturbation
Measurement: gene expression by RNA-seq

Increased expression (100):
COL5A2, RPL7, ASAP2, DOCK5, MYO10, MMAB, EFNA5, MGAT5, KYNU, ITGA2, GNPDA1, CD55, EZR, EGFR, NKD1, PDE4D, GBE1, MAP4K4, ITGB1, APBB2, ERRFI1, SLC5A3, FMNL2, PDE3A, TAF1D,
TFDP2, FTL, SBF2, MACF1, PTGS2, FLNB, ZNF638, SIPA1L1, PITPNC1, VIM, RUNX1, AKAP12, IGFBP3, TTC3, HIVEP2, NAP1L1, OGA, ABL2, SAMD4A, SMURF1, EXT1, BMPR2, ZFC3H1, DSCAM, USP34,
NFAT5, ITCH, GOLGA4, GLIS3, GOLGB1, SCD, GMDS, MIB1, PYGL, PM20D1, MMP1, LIMCH1, TRIO, ARHGAP5, PRKG1, BCAS3, ENO1, RPS19, AKAP13, ANO6, FOXP1, PPP1R15A, RPL13A, HERC4, PLEKHA5,
RPL19, P4HA1, ASPH, TPT1, KDM4C, STC1, RAD51B, TPM4, NPM1, KMT2C, YWHAZ, AGAP1, LRBA, LRRFIP1, COL6A3, MYOF, CD44, GRB10, BIRC6, HNRNPC, INTS6, RICTOR, S100A6, SEPTIN9, AKAP9

Decreased expression (100):
- GAPDH (glyceraldehyde-3-phosphate dehydrogenase)
- PTMA (prothymosin alpha)
- NDRG1 (N-myc downstream regulated 1)
- UBC (ubiquitin C)
- FN1 (fibronectin 1)
- HSPA5 (heat shock protein family A (Hsp70) member 5)
- PGK1 (phosphoglycerate kinase 1)
- ZBTB20 (zinc finger and BTB domain containing 20)
- CXCL8 (C-X-C motif chemokine ligand 8)
- PKM (pyruvate kinase M1/2)
- RPS3 (ribosomal protein S3)
- ANXA2 (annexin A2)
- CCNI (cyclin I)
- NAMPT (nicotinamide phosphoribosyltransferase)
- RTN4 (reticulon 4)
- HSP90AB1 (heat shock protein 90 alpha family class B member 1)
- DST (dystonin)
- ZNF292 (zinc finger protein 292)
- MYO6 (myosin VI)
- ADAM10 (ADAM metallopeptidase domain 10)
- IMMP2L (inner mitochondrial membrane peptidase subunit 2)
- NUP58 (nucleoporin 58)
- LDHA (lactate dehydrogenase A)
- ZSWIM6 (zinc finger SWIM-type containing 6)
- RNASE1 (ribonuclease A family member 1, pancreatic)
- PTK2 (protein tyrosine kinase 2)
- RPS27A (ribosomal protein S27a)
- PDE10A (phosphodiesterase 10A)
- RPL9 (ribosomal protein L9)
- GLS2 (glutaminase 2)
- TMTC2 (transmembrane O-mannosyltransferase targeting cadherins 2)
- SRRM2 (serine/arginine repetitive matrix 2)
- FNDC3A (fibronectin type III domain containing 3A)
- EIF2AK2 (eukaryotic translation initiation factor 2 alpha kinase 2)
- TNKS (tankyrase)
- RPL23 (ribosomal protein L23)
- RLF (RLF zinc finger)
- COG5 (component of oligomeric golgi complex 5)
- GPHN (gephyrin)
- SETD5 (SET domain containing 5)
- ATF6 (activating transcription factor 6)
- SMYD3 (SET and MYND domain containing 3)
- GPC6 (glypican 6)
- ACTN4 (actinin alpha 4)
- PLCB1 (phospholipase C beta 1)
- SPTBN1 (spectrin beta, non-erythrocytic 1)
- ATXN1 (ataxin 1)
- FMN1 (formin 1)
- ACTG1 (actin gamma 1)
- SEMA3A (semaphorin 3A)
- HSP90AA1 (heat shock protein 90 alpha family class A member 1)
- ARHGEF12 (Rho guanine nucleotide exchange factor 12)
- ADAM9 (ADAM metallopeptidase domain 9)
- ELOF1 (elongation factor 1)
- ROCK1 (Rho associated coiled-coil containing protein kinase 1)
- CNOT4 (CCR4-NOT transcription complex subunit 4)
- TPI1 (triosephosphate isomerase 1)
- RNF213 (ring finger protein 213)
- RPL31 (ribosomal protein L31)
- CTNNA1 (catenin alpha 1)
- ATP11A (ATPase phospholipid transporting 11A)
- KDM3A (lysine demethylase 3A)
- RAB2A (RAB2A, member RAS oncogene family)
- HNRNPH1 (heterogeneous nuclear ribonucleoprotein H1)
- POLR2A (RNA polymerase II subunit A)
- ERO1A (endoplasmic reticulum oxidoreductase 1 alpha)
- WAC (WW domain containing adaptor with coiled-coil)
- XRN2 (5'-3' exoribonuclease 2)
- ARID4B (AT-rich interaction domain 4B)
- GSK3B (glycogen synthase kinase 3 beta)
- UBR5 (ubiquitin protein ligase E3 component n-recognin 5)
- RPS6 (ribosomal protein S6)
- RPL11 (ribosomal protein L11)
- SMAD3 (SMAD family member 3)
- ARID1B (AT-rich interaction domain 1B)
- TAX1BP1 (Tax1 binding protein 1)
- RPS8 (ribosomal protein S8)
- SLC2A3 (solute carrier family 2 member 3)
- HMGA2 (high mobility group AT-hook 2)
- MED13L (mediator complex subunit 13L)
- RPS12 (ribosomal protein S12)
- ANKHD1 (ankyrin repeat and KH domain containing 1)
- RPL37 (ribosomal protein L37)
- BBX (BBX high mobility group box domain containing)
- ZNF608 (zinc finger protein 608)
- RPL37A (ribosomal protein L37a)
- HNRNPA2B1 (heterogeneous nuclear ribonucleoprotein A2/B1)
- FTH1 (ferritin heavy chain 1)
- RPS16 (ribosomal protein S16)
- PEG10 (paternally expressed 10)
- CALM1 (calmodulin 1)
- RAB7A (RAB7A, member RAS oncogene family)
- HELZ (helicase with zinc finger)
- JMJD1C (jumonji domain containing 1C)
- ANKRD17 (ankyrin repeat domain 17)
- DNER (delta/notch like EGF repeat containing)
- SLC38A1 (solute carrier family 38 member 1)
- SET (SET nuclear proto-oncogene)
- CADM2 (cell adhesion molecule 2)
- ROBO1 (roundabout guidance receptor 1)
